Organism: Homo sapiens
Source: Harmonizome dataset CMAP Signatures of Differentially Expressed Genes for Small Molecules
Set type: small molecule perturbation
Association: gene-small molecule associations by differential expression of gene following small molecule perturbation
Measurement: gene expression by microarray

Increased expression (100):
- MRPL41 (mitochondrial ribosomal protein L41)
- CEMIP (cell migration inducing hyaluronidase 1)
- CREM (cAMP responsive element modulator)
- FRZB (frizzled related protein)
- PATZ1 (POZ/BTB and AT hook containing zinc finger 1)
- TFEB (transcription factor EB)
- TCF4 (transcription factor 4)
- TRD (T cell receptor delta locus)
- KDM4C (lysine demethylase 4C)
- TNPO2 (transportin 2)
- ICOSLG (inducible T cell costimulator ligand)
- CBLIF (cobalamin binding intrinsic factor)
- LARGE1 (LARGE xylosyl- and glucuronyltransferase 1)
- CYP2E1 (cytochrome P450 family 2 subfamily E member 1)
- PRKG1 (protein kinase cGMP-dependent 1)
- BAZ1B (bromodomain adjacent to zinc finger domain 1B)
- AKAP9 (A-kinase anchoring protein 9)
- DNMT3A (DNA methyltransferase 3 alpha)
- ETV1 (ETS variant transcription factor 1)
- SIAH1 (siah E3 ubiquitin protein ligase 1)
- PITX1 (paired like homeodomain 1)
- SLC17A7 (solute carrier family 17 member 7)
- ESRRG (estrogen related receptor gamma)
- SS18 (SS18 subunit of BAF chromatin remodeling complex)
- RCAN1 (regulator of calcineurin 1)
- APBB1 (amyloid beta precursor protein binding family B member 1)
- GUSBP3 (GUSB pseudogene 3)
- MMP3 (matrix metallopeptidase 3)
- YTHDC2 (YTH N6-methyladenosine RNA binding protein C2)
- ABCA1 (ATP binding cassette subfamily A member 1)
- PICALM (phosphatidylinositol binding clathrin assembly protein)
- PTK6 (protein tyrosine kinase 6)
- DEPP1 (DEPP autophagy regulator 1)
- ARTN (artemin)
- ACTR8 (actin related protein 8)
- ELK1 (ETS transcription factor ELK1)
- ZNF286A (zinc finger protein 286A)
- CWF19L1 (CWF19 like cell cycle control factor 1)
- PHF14 (PHD finger protein 14)
- MINDY2 (MINDY lysine 48 deubiquitinase 2)
- UBA6 (ubiquitin like modifier activating enzyme 6)
- PIK3R1 (phosphoinositide-3-kinase regulatory subunit 1)
- ADGRA2 (adhesion G protein-coupled receptor A2)
- FBXW7 (F-box and WD repeat domain containing 7)
- KDM6B (lysine demethylase 6B)
- NF1 (neurofibromin 1)
- VDR (vitamin D receptor)
- NFKBIL1 (NFKB inhibitor like 1)
- LIPG (lipase G, endothelial type)
- RFWD3 (ring finger and WD repeat domain 3)
- MYO1D (myosin ID)
- ACAN (aggrecan)
- MAP1B (microtubule associated protein 1B)
- YIF1B (Yip1 interacting factor homolog B, membrane trafficking protein)
- CEP135 (centrosomal protein 135)
- CNTNAP2 (contactin associated protein 2)
- RIN3 (Ras and Rab interactor 3)
- KRT6A (keratin 6A)
- RASAL2 (RAS protein activator like 2)
- TBL1XR1 (TBL1X/Y related 1)
- HUWE1 (HECT, UBA and WWE domain containing E3 ubiquitin protein ligase 1)
- SOAT1 (sterol O-acyltransferase 1)
- WSB1 (WD repeat and SOCS box containing 1)
- GPR85 (G protein-coupled receptor 85)
- SUMO1 (small ubiquitin like modifier 1)
- CLCN4 (Cl-/H+ antiporter 4)
- TUT4 (terminal uridylyl transferase 4)
- RERE (arginine-glutamic acid dipeptide repeats)
- UBR2 (ubiquitin protein ligase E3 component n-recognin 2)
- KLF3 (KLF transcription factor 3)
- DCAF1 (DDB1 and CUL4 associated factor 1)
- AFAP1 (actin filament associated protein 1)
- TNFAIP3 (TNF alpha induced protein 3)
- MEGF6 (multiple EGF like domains 6)
- PCDHGA8 (protocadherin gamma subfamily A, 8)
- TOR1AIP1 (torsin 1A interacting protein 1)
- AK5 (adenylate kinase 5)
- PQBP1 (polyglutamine binding protein 1)
- AGT (angiotensinogen)
- CDKAL1 (CDKAL1 threonylcarbamoyladenosine tRNA methylthiotransferase)
- CAMKMT (calmodulin-lysine N-methyltransferase)
- PPIL2 (peptidylprolyl isomerase like 2)
- TIMELESS (timeless circadian regulator)
- ADGRG6 (adhesion G protein-coupled receptor G6)
- CDH8 (cadherin 8)
- TTC33 (tetratricopeptide repeat domain 33)
- ST3GAL2 (ST3 beta-galactoside alpha-2,3-sialyltransferase 2)
- THBS1 (thrombospondin 1)
- ILF3 (interleukin enhancer binding factor 3)
- CCND2 (cyclin D2)
- NTF3 (neurotrophin 3)
- KRIT1 (KRIT1 ankyrin repeat containing)
- KDM8 (lysine demethylase 8 (putative))
- DENND2A (DENN domain containing 2A)
- TBC1D4 (TBC1 domain family member 4)
- NEK9 (NIMA related kinase 9)
- STAM2 (signal transducing adaptor molecule 2)
- MCCC2 (methylcrotonyl-CoA carboxylase subunit 2)
- HLCS (holocarboxylase synthetase)
- ADCK2 (aarF domain containing kinase 2)

Decreased expression (98):
- ABHD8 (abhydrolase domain containing 8)
- ADGRB2 (adhesion G protein-coupled receptor B2)
- ADGRG2 (adhesion G protein-coupled receptor G2)
- B3GALT4 (beta-1,3-galactosyltransferase 4)
- BNC1 (basonuclin zinc finger protein 1)
- BTBD8 (BTB domain containing 8)
- C1R (complement C1r)
- CASZ1 (castor zinc finger 1)
- CDON (cell adhesion associated, oncogene regulated)
- CHRDL1 (chordin like 1)
- CLCA1 (chloride channel accessory 1)
- CNN1 (calponin 1)
- COPG2IT1 (COPG2 imprinted transcript 1)
- DBNDD1 (dysbindin domain containing 1)
- DDX51 (DEAD-box helicase 51)
- DEPTOR (DEP domain containing MTOR interacting protein)
- DGCR11 (DiGeorge syndrome critical region gene 11)
- DMTN (dematin actin binding protein)
- EFNA3 (ephrin A3)
- EHMT1 (euchromatic histone lysine methyltransferase 1)
- ELSPBP1 (epididymal sperm binding protein 1)
- EPB41L5 (erythrocyte membrane protein band 4.1 like 5)
- EPN3 (epsin 3)
- F3 (coagulation factor III, tissue factor)
- FAM53B (family with sequence similarity 53 member B)
- FCGR2A (Fc gamma receptor IIa)
- FGF13 (fibroblast growth factor 13)
- FKBP1B (FKBP prolyl isomerase 1B)
- GDAP1 (ganglioside induced differentiation associated protein 1)
- GPX2 (glutathione peroxidase 2)
- H1-3 (H1.3 linker histone, cluster member)
- H2AC14 (H2A clustered histone 14)
- H2BC14 (H2B clustered histone 14)
- H2BC15 (H2B clustered histone 15)
- H3C3 (H3 clustered histone 3)
- HIVEP3 (HIVEP zinc finger 3)
- HLA-DMA (major histocompatibility complex, class II, DM alpha)
- IFNA14 (interferon alpha 14)
- IL17RB (interleukin 17 receptor B)
- IL2 (interleukin 2)
- INCENP (inner centromere protein)
- KLHL3 (kelch like family member 3)
- KRT86 (keratin 86)
- LINC00115 (long independently transcribed non-coding RNA 115)
- LOC257152
- LYL1 (LYL1 basic helix-loop-helix family member)
- MBL1P (mannose binding lectin 1, pseudogene)
- MNMIP1 (manchette microtubule inner protein 1)
- MRPL52 (mitochondrial ribosomal protein L52)
- MRPS18C (mitochondrial ribosomal protein S18C)
- MYO19 (myosin XIX)
- NACA2 (nascent polypeptide associated complex subunit alpha 2)
- NEUROD4 (neuronal differentiation 4)
- NINJ1 (ninjurin 1)
- NKX3-2 (NK3 homeobox 2)
- NOCT (nocturnin)
- NPY6RP (neuropeptide Y receptor Y6, pseudogene)
- NYNRIN (NYN domain and retroviral integrase containing)
- OR1G1 (olfactory receptor family 1 subfamily G member 1)
- OVGP1 (oviductal glycoprotein 1)
- P2RY6 (pyrimidinergic receptor P2Y6)
- PDE6B (phosphodiesterase 6B)
- PDK4 (pyruvate dehydrogenase kinase 4)
- PIK3R2 (phosphoinositide-3-kinase regulatory subunit 2)
- PLA2G15 (phospholipase A2 group XV)
- PLA2G1B (phospholipase A2 group IB)
- PNP (purine nucleoside phosphorylase)
- POLR1F (RNA polymerase I subunit F)
- PRF1 (perforin 1)
- PROX1 (prospero homeobox 1)
- PRSS53 (serine protease 53)
- RAB4B (RAB4B, member RAS oncogene family)
- RELB (RELB proto-oncogene, NF-kB subunit)
- RNF126P1 (ring finger protein 126 pseudogene 1)
- RUSC2 (RUN and SH3 domain containing 2)
- SCGB2A2 (secretoglobin family 2A member 2)
- SGTA (small glutamine rich tetratricopeptide repeat co-chaperone alpha)
- SLC5A2 (solute carrier family 5 member 2)
- SMA4
- STK16 (serine/threonine kinase 16)
- SUGP1 (SURP and G-patch domain containing 1)
- TIGD6 (tigger transposable element derived 6)
- TIMP4 (TIMP metallopeptidase inhibitor 4)
- TMSB15A (thymosin beta 15A)
- TSPOAP1 (TSPO associated protein 1)
- TUBA3C (tubulin alpha 3c)
- USP19 (ubiquitin specific peptidase 19)
- VGF (VGF nerve growth factor inducible)
- WDR62 (WD repeat domain 62)
- WNT10B (Wnt family member 10B)
- ZC3H12A (zinc finger CCCH-type containing 12A)
- ZNF10 (zinc finger protein 10)
- ZNF205 (zinc finger protein 205)
- ZNF343 (zinc finger protein 343)
- ZNF415 (zinc finger protein 415)
- ZNF446 (zinc finger protein 446)
- ZNF574 (zinc finger protein 574)
- ZNF747 (zinc finger protein 747)

Set: prednisone-4577
